Gene list: TPM2
Species: Homo sapiens
Database: Enrichr library LINCS L1000 CRISPR KO Consensus Sigs
Set type: genes differentially expressed after knockdown, knockout, mutation or overexpression of the named gene
Resource: https://maayanlab.cloud/sigcom-lincs/#/Download

Up-regulated or higher (247):
ABLIM1, SAP30BP, DNAJB1, FCMR, TNFRSF11B, GRIA2, CD27, HMGCS2, EIF3L, EPHB2, SPRR3, PRODH, KRT13, AGBL5, POLD4, HIGD2A, R3HDM4, ATOX1, STN1, ARPC3, RGS13, DAXX, ME1, KCNJ16, CD19,
ICA1, GCH1, HACD1, PAX5, PIK3IP1, ACAN, GRB7, AMACR, NAT9, VPREB3, DLK1, UFC1, CYP27B1, AIM2, MVP, EIF4B, PKP1, SMAGP, SPOCK1, KRT7, RRAS2, ERGIC3, ECM1, POU4F1, ANO10,
EIF2S2, FLT3, SLC2A1, CRISP3, GAPDH, RUBCNL, CYB5R2, QPCT, VAT1, DEPTOR, ANKRD28, OSBPL10, PDLIM1, RPS17, MFAP3L, CD55, COX4I1, QRSL1, RAB11FIP3, CHI3L2, SCEL, TP53I3, OFD1, MAP4K4, KRT6A,
CRELD1, S100A10, CD79B, RFTN1, NARF, C3, SOX11, LBH, RPL29, COCH, ABHD4, TPD52L1, YPEL5, TCN1, HSPA1A, MALL, EIF3F, HBB, LMCD1, MTIF2, SGK1, COX7A2L, ALDH5A1, UBE2L6, GBP2,
ABCC4, RAB29, CCNG1, NAGK, EIF3G, TMEM43, GALNT14, NOP53, S100A7, PRKCA, CMPK1, F12, MAP3K7CL, WEE1, NEBL, MT1X, RELB, GDI2, CEMIP, BANK1, BMP7, SIK1, CD79A, CIAO3, FABP6,
COG7, TIMM9, THOC5, PDE4B, ODC1, BABAM2, SLC25A14, TLE4, VEGFC, SPRR1A, GAL, ADGRE1, AIP, ACP1, MS4A1, MRPL33, STX7, NAP1L1, ARF3, CDKN1A, BCL11A, ADM, MAGEA6, DGKA, NDRG1,
NCOA4, HAVCR1, GNPTAB, PARL, TCL1A, SPRR2B, MAGEA3, PLCB4, WSB2, ZDHHC6, MAP3K5, CST3, LTA4H, MKNK2, PRAME, ALCAM, CDH13, ISG20, RPS26, UQCRH, WBP2, RPL36, BCR, SERPINE2, SERP1,
NIPSNAP1, ATP6V1F, UFD1, ITGA5, GPNMB, VAMP8, EIF3H, IGFBP6, ABHD5, DRG1, JUNB, RAB13, STAT1, MBOAT2, DRAM1, RPL14, CD52, TSC22D1, CNN1, SOD2, CYFIP1, NDUFB5, LETMD1, FOSB, TMPRSS11E,
CXCL13, PRKD3, PTK2, NUPR1, PDE10A, DSG3, SERPINA1, GM2A, MAL, KRT18, HSPA8, IKBKE, RBM34, C1S, MAP7, PF4, UPK1B, SLC2A5, MPV17, IGBP1, FUCA1, ALDH3A1, S100A8, CALB1, SEC13,
PGD, SOX10, DNAJC12, DNMT3A, CLIC3, SERPINB5, RHCG, LRRC31, CSTA, GRWD1, YBX1, SPRR1B, STATH, TACC2, POU2AF1, TNIP1, CD9, KRT6B, KRT81, KCNS3, TNFAIP3, IL32

Down-regulated or lower (248):
A2M, ABCA8, ABCD3, ACSL3, ACSL4, ACTN4, ADCY7, ADD1, ADGRG2, ADGRL2, ADH1B, ANKRD11, ANXA3, AOC1, ARHGAP29, ASRGL1, ATAD2, BARD1, BBX, BCAR3, BCHE, BRD2, BRD4, BST2, C1QB,
CALCA, CALD1, CAP2, CASP1, CASP10, CASP2, CAV1, CAVIN1, CCL13, CCL8, CCR1, CD14, CD300A, CD93, CDH11, CDS1, CEACAM1, CELF2, CFI, CHST1, CHST12, CILP, CKLF, CKS1B, CLEC2B,
COL14A1, COL3A1, COL4A5, COL6A2, COLEC12, CP, CPM, CPVL, CRABP2, CRIM1, CRK, CTBP1, CTSZ, CXCL14, DDAH1, DEGS1, DENND1B, DPYD, EDNRA, EFHD1, EFNB2, EIF4G1, ENC1, ENPP1, ENPP2,
ENPP4, ESR1, EXPH5, F2R, F2RL1, FCER1G, FCGBP, FCGR2A, FCGR2B, FERMT2, FGL2, FNBP1, FPR3, FRMD4B, FRZB, GAS2, GCLM, GLOD4, GPM6B, GUCY1B1, HACD3, HIP1, HMGB1, HTRA1, ID2,
IFI44, IFI44L, IFIT1, IGF1, IGF2BP3, INSIG1, IQGAP2, ISLR, ISOC1, ITGA4, ITGA6, ITGAM, KAZN, KCTD12, KIAA0232, KIF3A, KLF13, KLK5, KRT23, LAMP5, LCP2, LGALS1, LGR4, LPCAT1, LPIN2,
LST1, LY6E, MAFB, MATN2, MBP, MCAM, MFHAS1, MGLL, MGP, MRPS28, MS4A6A, MSANTD2, MTERF3, MTRR, MXRA5, MYLK, MYO5C, NAA15, NBPF10, NEFH, NEMP1, NFATC3, NFIB, NID2, NIPSNAP2,
NR2F1, NR2F2, NRP1, NSD2, NUP210, NXN, OLFM1, OLFML2A, OXR1, PALMD, PBK, PCLAF, PCNX4, PDP1, PDPK1, PEG3, PER2, PER3, PIR, PJA2, PKP2, PLAC8, PLS1, PLXDC1, PLXNC1,
PNMA1, PNMA8A, PRDX2, PRNP, PROM1, PTCH1, PTGER4, PTGIS, PTN, PTPRN2, PUF60, RAB20, RBBP8, RBM12B, RCAN2, RDX, RGL1, RNASE1, RNF38, RPS4Y1, RPS6KA5, RXRA, SACS, SCGB1D2, SCGB2A1,
SCRIB, SCUBE2, SDC2, SELENBP1, SELENOP, SFRP4, SLA, SLBP, SLC25A32, SLC39A6, SLC75A1, SLIT2, SMC1A, SNAP25, SPARCL1, SPIN1, SPP1, SPRY1, SPRY2, SREBF1, SST, STK10, STK3, SYNGR3, TACC1,
TBC1D9, TFDP1, TFPI, TGFBR3, TMEM106C, TMEM176B, TMEM70, TMPRSS3, TPD52, TRIP13, TRPS1, TSPAN8, TXN, TXNIP, TYMS, TYROBP, VTCN1, WASL, WSB1, WWP1, WWTR1, ZBTB20, ZKSCAN1
